Organism: Mus musculus
Source: Enrichr library HDSigDB Mouse 2021
Set type: gene signatures collected for Huntington's disease research
Resource: https://www.hdinhd.org/

Genes (1534):
Aass, Abat, Abca1, Abca3, Abca7, Abcc6, Abcc8, Abhd10, Abhd14b, Abhd18, Ablim2, Abraxas1, Acacb, Acad11, Acad12, Acadsb, Acbd5, Accs, Acer3, Acp6, Acrbp, Acsl5, Acsm3, Acta2, Actn3,
Acvr1b, Acvrl1, Acyp2, Ada, Adam8, Adam9, Adamts20, Adamts7, Adarb2, Adat2, Adck1, Adcy1, Adgrg4, Adgrl3, Adhfe1, Adnp, Adora2b, Agap1, Agbl5, Agk, Ago4, Agr2, Agtrap, Ahnak2, Ahsp,
Ak3, Akap14, Aldh1l2, Aldh3a1, Aldh5a1, Alg13, Alox12, Alox5, Alpi, Amacr, Amz2, Ang6, Angpt2, Angptl4, Ankar, Ankdd1a, Ankfy1, Ankra2, Ankrd16, Ankrd29, Ankrd37, Ano9, Aoc2, Aox1, Ap1s1,
Apba2, Apbb3, Aplp1, Apoo, Appbp2, Ar, Arb2a, Arc, Arhgap19, Arhgap25, Arhgap31, Arhgef39, Arhgef4, Arhgef7, Arhgef9, Arl16, Arl4a, Arl9, Armc12, Armc2, Armcx4, Arnt, Arpin, Arrdc2, Arrdc3,
Arrdc4, Arsg, As3mt, Asap2, Asb11, Asgr1, Asic2, Asphd1, Ate1, Atf3, Atp12a, Atp13a3, Atp1b2, Atp2a1, Atp2b4, Atp4a, Atp6v1g2, Atp8a1, Atp8b3, Atxn3, Avl9, AW551984, Azin1, B4galt1, B9d1,
Bach2, Batf2, Bbof1, Bbs2, Bbs4, Bche, Bckdha, Bcl2l2, Bcl3, Bcl6, Bcl6b, Bcl7a, Bend5, Bend6, Bend7, Bhlhe40, Bhlhe41, Birc3, Bloc1s6, Blzf1, Bmf, Bmp6, Bmp8a, Bnip1, Bnip3,
Bnip3l, Bola1, Borcs7, Bptf, Bricd5, Brwd1, Bspry, Bst2, Btbd8, Btg2, Bub3, C1ql1, C1qtnf3, C1rl, C2cd4a, C2cd4b, Cab39l, Cacfd1, Cacna2d1, Cacnb2, Cacng6, Cadm3, Camk1d, Camta1, Capn11,
Carf, Cast, Castor2, Catsper2, Cblc, Cbr4, Cbs, Ccbe1, Ccdc110, Ccdc125, Ccdc146, Ccdc150, Ccdc166, Ccdc191, Ccdc28b, Ccdc81, Cchcr1, Ccl11, Ccl8, Ccm2l, Ccnb1ip1, Cct6b, Ccz1, Cd164l2, Cd19,
Cd33, Cd40, Cd44, Cd47, Cd68, Cda, Cdan1, Cdc14b, Cdc42ep5, Cdk14, Cdk17, Cdk18, Cdk20, Cdk5rap2, Cdk5rap3, Cdkl3, Cdkn1a, Celf5, Cep112, Cep120, Cep19, Cep250, Cep290, Cep295, Cep41,
Cep72, Cercam, Cfap58, Cfap74, Cfap91, Cfap97, Cfap97d1, Cflar, Chac1, Chd3, Chd9, Chek2, Chga, Chmp2a, Chp2, Chrna3, Chrna5, Chst8, Cimap1d, Clasrp, Clcc1, Clcn6, Clcnkb, Cldn1, Cldn10,
Cldn15, Cldn3, Cldnd2, Clec2f, Clgn, Clhc1, Clic6, Clpsl2, Clybl, Cmas, Cmtr1, Cnga1, Cnnm2, Cnnm4, Cnot6, Cntn6, Cntnap1, Cntnap3, Cntrl, Cntrob, Coa8, Col24a1, Col6a3, Col9a2, Commd8,
Coq5, Coq6, Coro2a, Coro7, Cox11, Cox19, Cox6b2, Cpd, Cplane1, Cplx4, Cpne2, Cpne9, Cpt1b, Cpxm1, Cpxm2, Cr2, Crabp2, Cracdl, Crat, Crcp, Creb1, Creld1, Cripto, Crispld2, Crocc,
Crot, Crtc3, Cryba4, Crybb2, Crygs, Cryzl1, Csad, Csf2ra, Csmd2, Cspg4, Csrnp3, Ct55, Ctbs, Ctnnd2, Ctps2, Ctsh, Ctsk, Ctso, Cuedc2, Cul7, Cyp11a1, Cyp26b1, Cyp27a1, Cyp2r1, Cyp39a1,
Cyp4x1, Cysrt1, D2hgdh, Daam2, Dact1, Dcaf10, Dcaf11, Dcaf4, Dclre1c, Dcp1b, Dcx, Ddb2, Ddit3, Ddit4, Ddn, Ddx17, Ddx51, Ddx59, Ddx60, Def6, Dennd1b, Dennd3, Dennd4a, Dennd6b, Denr,
Dera, Dgkb, Dhtkd1, Dhx58, Dip2a, Disp1, Dkkl1, Dlg4, Dlgap2, Dmc1, Dmxl2, Dnaaf3, Dnajc15, Dnajc21, Dnajc27, Dnajc4, Dnal4, Dnase1, Dnmt3a, Dok6, Dph6, Dpp6, Dpp7, Dpys, Dram1,
Drd4, Dsc3, Dusp16, Dusp19, Dusp26, Dusp5, Dusp6, Dynap, Dzip1, E2f2, Ece2, Echdc2, Echdc3, Eda2r, Edem1, Eef1akmt3, Efemp1, Efhc2, Efna1, Efna4, Efnb2, Efs, Egfr, Egln1, Egr1,
Eid2b, Eif2ak4, Elac1, Elapor1, Elavl1, Elf2, Elfn2, Elmo1, Elp5, Elp6, Eme1, Emid1, Eml2, Endod1, Endov, Engase, Eno2, Enox2, Enpp5, Epha3, Epha4, Epop, Ercc1, Ercc2, Ergic1,
Eri2, Ermap, Ermard, Ero1a, Esrrb, Esrrg, Eva1a, Evc, Evi5l, Evx1, Exo5, F12, Fabp6, Fah, Fam13a, Fam162a, Fam174a, Fam229b, Fam47c, Fam50b, Fam72a, Farp2, Fastk, Fat3, Fbln2,
Fbn2, Fbp1, Fbxl14, Fbxl2, Fbxo15, Fbxo17, Fbxo4, Fbxo44, Fbxo6, Fbxw4, Fbxw8, Fcgbpl1, Fcrlb, Fcsk, Fdxr, Fer1l4, Fgf11, Fgf13, Fggy, Fgr, Fhit, Fibcd1, Fkbp14, Fkbp1b, Fkbp2,
Flywch1, Fmc1, Fmn2, Fmnl2, Fmo5, Fos, Fosb, Fosl1, Foxc2, Foxk1, Foxn4, Fpgt, Frem2, Frmd5, Fstl5, Fubp3, Fut1, Fut10, Fzd6, G2e3, Gaa, Gabra5, Gabrb3, Gabre, Gal3st4,
Galc, Galnt17, Galnt3, Garnl3, Gbx2, Gcat, Gck, Gclm, Gda, Gdf15, Gdpd1, Gemin8, Ggact, Gin1, Git2, Gjc1, Gjd3, Gkap1, Gldn, Gls2, Glt1d1, Gnb5, Gngt1, Golga1, Golga2,
Golt1a, Gosr1, Gpc2, Gpcpd1, Gpm6a, Gpr137b, Gpr160, Gpsm2, Gramd4, Grhl2, Gria3, Grik2, Grin1, Gripap1, Grm4, Grm8, Grpr, Grxcr2, Gsn, Gstcd, Gstk1, Gstm2, Gstm7, Gstt2, Gtf2h5,
Guca1a, Guca1b, H2aj, H6pd, Hacd4, Hapln1, Has2, Haus2, Hck, Hdac11, Hdhd5, Hemk2, Hey2, Hfm1, Hint3, Hivep2, Hltf, Hmgcl, Hmx2, Hnrnpa2b1, Hnrnpdl, Hnrnpu, Hpcal4, Hpn, Hps4,
Hpx, Hrc, Hs1bp3, Hscb, Hsd17b11, Hsd17b14, Hsd17b7, Hsf5, Hsh2d, Hspa12a, Hspa4l, Htr2c, Htra4, Hykk, Hypk, Ica1l, Ice2, Id2, Idh2, Ier2, Ier3ip1, Ifi27l2b, Ift140, Igfbp2, Igip,
Igsf1, Igsf5, Iho1, Il10rb, Il17c, Il17rb, Il17rd, Il1rl1, Il21r, Il7, Ildr1, Inhbe, Inip, Inka1, Inmt, Inpp5e, Insc, Insig2, Insl3, Insyn2a, Ints6l, Invs, Ip6k3, Ipcef1, Ipo8,
Ipp, Irak2, Irf1, Irf2bpl, Islr2, Itga2b, Itgam, Itgb1bp1, Itih1, Itpkb, Jade1, Jag1, Jakmip2, Jakmip3, Jam2, Jhy, Jpx, Kank3, Kank4, Kat7, Kat8, Katnal1, Katnbl1, Kbtbd3, Kcnh6,
Kcnip1, Kcnip3, Kcnj2, Kcnk6, Kcnq1ot1, Kcnt1, Kctd13, Kctd18, Kdm3a, Kdm4d, Kdm7a, Kif16b, Kif27, Kif2c, Kifc2, Klhdc10, Klhdc4, Klhdc9, Klhl14, Klhl17, Klhl28, Klhl29, Klhl5, Klk10, Kmt2e,
Kndc1, Krcc1, Krtdap, Kyat1, L3mbtl1, Lama1, Larp7-ps, Lcat, Lcn15, Ldb2, Ldha, Lemd1, Lep, Lepr, Letmd1, Lgals7, Lgi2, Lhb, Lhpp, Lin52, Lin7b, Lingo2, Lmf1, Lmod3, Lonp2,
Loxl4, Lpar3, Lpgat1, Lpin1, Lpin2, Lpxn, Lrat, Lrig2, Lrp11, Lrrc14, Lrrc23, Lrrc37, Lrrc39, Lrrc72, Lrrc75a, Lrrc75b, Lrrcc1, Lrrfip1, Lsm11, Ltb, Ltbp4, Luc7l3, Ly6e, Lyplal1, Lyrm7,
Lyrm9, M1ap, Macrod1, Macroh2a1, Macroh2a2, Mafb, Maff, Magt1, Man2b2, Man2c1, Manba, Maob, Map3k20, Map3k21, Map3k8, Map4k1, Map6, Mapk1ip1l, Mapt, Mast1, Matn3, Mb, Mbd4, Mbnl1, Mboat2,
Mbtd1, Mcmdc2, Mcoln2, Mdk, Med14, Medag, Megf10, Meiob, Mettl21a, Mettl27, Mex3a, Mfng, Mfsd11, Mgarp, Mgmt, Miat, Micu3, Mif4gd, Miga1, Mindy1, Mir106b, Mir330, Mir541, Mir9-3, Mkln1,
Mlxipl, Mmab, Mmachc, Mmd, Mmp11, Mob3b, Mogat1, Morn4, Moxd1, Mpi, Mpp3, Mppe1, Mpz, Mpzl2, Mrm2, Mrnip, Mrpl20, Mrpl39, Mrps25, Msh5, Msl3, Msrb2, Mss51, Mst1, Msx1,
Mt3, Mtch2, Mtcl2, Mtfp1, Mthfsd, Mtmr11, Mtmr2, Mtmr7, Mtr, Mtx3, Mvb12b, Mvp, Mxd3, Mxi1, Mxra7, Mybl1, Myh3, Mylk, Myo3a, Myo3b, Mysm1, Naaa, Naif1, Nanog, Nat9,
Nav1, Nbas, Nbeal1, Ndn, Ndnf, Ndrg4, Ndufaf3, Necab2, Nectin1, Nefm, Nek8, Nf1, Nfe2l3, Nfia, Nfkb2, Nfkbie, Nfx1, Nfxl1, Nhlh2, Nhlrc3, Nhs, Nid2, Ninl, Nipsnap1, Nipsnap2,
Nkap, Nkd2, Nlrx1, Nmnat3, Nmrk1, Nod2, Nol12, Nol3, Nos3, Npepps, Nrcam, Nrxn1, Nt5m, Nubpl, Nudt14, Nudt18, Nudt6, Nudt7, Oaf, Oas3, Ociad1, Odad2, Odad3, Odad4, Odc1,
Odf2, Odf2l, Ogdh, Ogdhl, Ola1, Olfm2, Olfml2a, Olfml2b, Onecut1, Opcml, Ophn1, Opn1sw, Opn3, Oprl1, Optn, Orai3, Osbpl1a, Osbpl2, Oscar, Osgepl1, Osr1, Otud1, Ovgp1, P2rx4, P3h3,
P4ha1, P4ha2, P4htm, Pacc1, Pak2, Pak3, Pamr1, Pan2, Papln, Paqr6, Paqr8, Parp16, Parp6, Parp8, Patj, Pbk, Pcbd2, Pcdh1, Pcdh11x, Pcdhb15, Pcdhb18, Pcdhb4, Pced1a, Pcgf5, Pcif1,
Pcnx2, Pcnx4, Pcp4, Pcsk4, Pcyox1, Pcyox1l, Pcyt1b, Pde4c, Pde4d, Pde8b, Pdgfb, Pdk3, Per3, Pex11g, Pex5, Pex6, Pf4, Pfkfb2, Pfkfb4, Pgap6, Pgghg, Pgk1, Pgm1, Pgm5, Pgp,
Phax, Phc1, Phf11c, Phka2, Phldb3, Phyh, Phykpl, Pias2, Pidd1, Piezo2, Pigf, Pigl, Pigp, Pigv, Pigx, Pik3r1, Pilrb2, Pinlyp, Pip4k2b, Pip5k1b, Pip5kl1, Pir, Pjvk, Pkd1l2, Pkib,
Pkig, Pla2g2d, Pla2g4b, Pla2g7, Plaat3, Plcg1, Plcg2, Pld1, Plekha2, Plekhh1, Plekhh2, Plekhm3, Plekhn1, Plgrkt, Plin2, Pllp, Plp1, Plpp6, Plpp7, Pltp, Plxnb3, Pmaip1, Pmm1, Pms2, Pmvk,
Pnpo, Pnpt1, Poc1b, Poc5, Pofut1, Pogz, Pola1, Pold4, Poli, Poll, Polm, Polr3gl, Pou3f1, Pou5f1, Ppa2, Ppargc1a, Ppcs, Ppfia4, Ppil6, Ppm1k, Ppp1r1a, Ppp1r1b, Ppp1r3c, Ppp1r3e, Ppp1r3f,
Praf2, Prdm14, Prdm5, Prdm9, Prdx4, Prelid2, Prelid3a, Prex1, Prickle3, Primpol, Prkab1, Prkcg, Prkx, Prlh, Proca1, Prok2, Prom2, Prpf40b, Prph2, Prr22, Prr3, Prr7, Prrg4, Prss12, Prss27,
Prss53, Prtn3, Psma1, Psmb8, Psmb9, Ptbp3, Ptcd2, Ptger1, Ptgfrn, Ptgis, Ptgr1, Ptgr2, Ptgs2, Pth2, Ptp4a1, Ptp4a2, Ptp4a3, Ptpdc1, Ptpn5, Ptprcap, Ptpre, Ptprr, Ptprt, Pudp, Pvalb,
Pxmp4, Pygl, Pygo2, Pyroxd2, Qrfpr, R3hdm2, Rab12, Rab24, Rab25, Rab37, Rab39b, Rab3c, Rab4b, Rabggtb, Racgap1, Rad50, Radil, Rai1, Ralgds, Ralgps1, Ranbp2, Rap1gap2, Rarres2, Rasal1, Rasd2,
Rasgrp1, Rasgrp2, Rassf6, Rbbp4, Rbbp6, Rbbp7, Rbks, Rbl2, Rbm14, Rbm33, Rccd1, Rdh16, Rdm1, Reck, Rel, Relb, Reps2, Rexo5, Rfesd, Rffl, Rftn2, Rfx2, Rfx4, Rfx8, Rgl3,
Rgs7, Rhbdf2, Rhbdl2, Rhobtb1, Rhobtb3, Rhoh, Rhou, Rimkla, Rimklb, Ripor3, Rnase4, Rnf122, Rnf135, Rnf144a, Rnf157, Rnf170, Rnf213, Rnf227, Rnh1, Robo1, Robo2, Ropn1, Rora, Rpgrip1, Rpl13,
Rpl14, Rpl22l1, Rpl37rt, Rpp25, Rprd1a, Rrm2, Rsbn1, Rtel1, Rtn1, Rttn, Rusf1, S100pbp, Samd13, Samd14, Sapcd1, Sapcd2, Sash3, Sat1, Saxo1, Sbno2, Scamp1, Scaper, Scara3, Scg2, Scg5,
Scin, Scn4a, Scrib, Scrn3, Scyl3, Sdhaf4, Sec14l4, Sec31b, Selenon, Sema3e, Sema4d, Sema4g, Sema5a, Sema5b, Sema6b, Sesn1, Sesn2, Sez6l2, Sfi1, Sfr1, Sfswap, Sft2d3, Sftpb, Sgip1, Sgsm3,
Sh3rf3, Shisa2, Shisa3, Shroom4, Siah3, Sidt2, Sil1, Skap2, Slain2, Slc12a2, Slc12a4, Slc12a5, Slc15a4, Slc16a14, Slc16a3, Slc16a5, Slc16a6, Slc16a8, Slc17a7, Slc18a2, Slc22a15, Slc22a23, Slc24a1, Slc25a35, Slc25a37,
Slc25a42, Slc25a51, Slc25a53, Slc26a5, Slc27a1, Slc29a4, Slc2a10, Slc35a1, Slc35e1, Slc35f1, Slc39a11, Slc41a2, Slc48a1, Slc4a7, Slc5a2, Slc5a8, Slc67a1, Slc8a3, Slc9a5, Slc9b1, Slc9b2, Slco2a1, Slit3, Slx1b, Smad2,
Smad3, Smad6, Smim1, Smim19, Smim20, Smim22, Smn1, Smox, Smyd4, Snap25, Snapc1, Snapin, Snorc, Snrnp200, Snrpn, Snurf, Snx10, Snx29, Snx32, Sorbs2, Sorcs1, Sox9, Spaca6, Spag1, Spag4,
Spast, Spata20, Spata7, Spg11, Spink1, Spink5, Spire2, Spmip8, Spn, Spocd1, Sppl2b, Sprn, Spry4, Spryd3, Spryd7, Sptlc1, Spx, Srd5a3, Srgap3, Srr, Srsf1, Srsf7, Ss18l1, Sspn, Sstr2,
St3gal3, St6galnac3, Stat4, Stat5a, Stat6, Stc2, Stk32b, Stn1, Stoml1, Ston1, Strada, Strip2, Stx16, Sugp2, Sulf1, Sult1a1, Sult2b1, Sun2, Susd2, Svopl, Syap1, Syce2, Syne2, Syne4, Syngr1,
Synpr, Syt4, Sytl1, Taf7l2, Tagln3, Tap2, Tapbp, Tapt1, Tasor, Tbc1d32, Tbc1d8, Tbc1d9b, Tbcd, Tcaf1, Tcaf2, Tcea2, Tceal1, Tcfl5, Tcirg1, Tdp1, Tdrd1, Tdrd5, Tdrd9, Tdrkh, Tef,
Tep1, Tesc, Tesmin, Tet1, Tex11, Thnsl1, Thoc3, Thtpa, Thy1, Ticrr, Tiprl, Tirap, Tk2, Tkfc, Tll2, Tm6sf2, Tmc6, Tmcc1, Tmcc2, Tmco4, Tmem101, Tmem106a, Tmem106b, Tmem120a, Tmem128,
Tmem132b, Tmem132d, Tmem143, Tmem144, Tmem145, Tmem151b, Tmem156, Tmem17, Tmem170b, Tmem175, Tmem18, Tmem186, Tmem191, Tmem240, Tmem26, Tmem266, Tmem267, Tmem42, Tmem45a, Tmem54, Tmem59l, Tmem68, Tmem79, Tmem80, Tmem8b,
Tmlhe, Tmtc1, Tmtc4, Tnfsf14, Tnfsf15, Tnip1, Tnni3, Togaram2, Top2a, Tox, Tpcn1, Tpd52l1, Tpk1, Tpte, Tram1l1, Trank1, Trappc11, Trappc6a, Trappc9, Trib2, Trim13, Trim15, Trim69, Trim72, Triqk,
Trmt10b, Trmt1l, Trmt2b, Trnau1ap, Trpm4, Trpt1, Tsc1, Tsc22d3, Tsga10ip, Tspan31, Tstd1, Ttc21a, Ttc9, Ttll1, Ttll3, Ttll6, Ttyh1, Tube1, Tubg2, Tubgcp5, Txnip, Tyk2, Tysnd1, Uba7, Uevld,
Ufm1, Ufsp1, Ugt1a9, Ugt3a2, Ulbp1, Ulk2, Umodl1, Unc13a, Unc5a, Unc5cl, Unc93a, Upb1, Upk1a, Upk3b, Uqcc2, Usp11, Usp25, Usp32, Usp36, Usp48, Usp49, Uvrag, Vash1, Vav3, Vegfa,
Veph1, Vldlr, Vmo1, Vps8, Vwc2l, Vwf, Was, Wasf2, Wasf3, Wdr27, Wdr33, Wdr4, Wdr54, Wdr74, Wdr86, Whrn, Wipf1, Wnt3a, Wsb1, Xkr6, Xpc, Xpnpep3, Xrcc2, Xrn1, Xrn2,
Xtbd1, Xylt1, Ybx2, Yipf5, Ypel1, Zbtb20, Zbtb41, Zc3h12b, Zcchc12, Zdhhc1, Zdhhc14, Zdhhc19, Zfp2, Zfp37, Zfp90, Zfpm1, Zfr2, Zfx, Zfyve19, Zfyve28, Zg16, Zhx2, Zmat1, Zmat3, Zmat5,
Zmynd12, Zmynd15, Zp3, Zrsr2-ps1, Zscan12, Zswim5, Zswim7, Zswim9, Zxdb

Set: Up-regulated Genes In Control iPSCs Vs HD iPSCs GSE93767
Study: GSE93767
